Organism: Homo sapiens
Source: CM4AI KOLF21J CRISPRi Gene Perturbation Atlas, Harmonizome

Up-regulated genes (221):
ABCA8, ABCC9, ABCD4, ACTR3B, ADGB, ADRA2A, AEN, ANGPTL3, AP1S3, APOL6, ASB15, ASIC1, ASIC5, BARHL2, C1orf232, C6orf58, C8orf48, C9orf152, CABLES1, CACNG7, CAMK2A, CCDC126, CCDC78, CD33, CD82,
CDCA5, CELF3, CELF6, CHRD, CHRM4, CHRNB3, CLEC4C, CLRN1, CREB3L3, CREBL2, CST5, CSTL1, CTSE, CYREN, DBH, DCAF5, DNAAF1, DNAJB13, DNAJC5B, DPPA3, DRC1, DRD4, DUSP9, EED, ELF3,
ERMN, F5, FAM228A, FAM3B, FBXO47, FBXW5, FGL2, FTSJ3, GALP, GBA1, GGN, GLRA1, GNAZ, GOLGA8T, GPR75, GSTT4, H2BW2, HLX, HPR, HSD17B13, HSD17B2, HSPA6, HTD2, ICAM2, IHO1,
IL4, IQCC, ITGA10, ITPR3, KCNV1, KDM1A, KLHL10, KLK4, KRTAP5-5, KSR2, LARS1, LAT2, LHX5, LHX6, LIMS4, LIPK, LMNTD1, LPA, LTK, LY6L, LYL1, MAB21L2, MAP3K5, MAPK11, MARCHF7,
MS4A5, MUC1, MUC5B, MYL10, MYL7, MYPN, NALF2, NCOA2, NDRG1, NDUFA7, NDUFAF3, NFAM1, NLRP3, NPIPA8, NPIPB4, NPIPB8, NRSN1, NT5DC4, NTN5, OAS3, ONECUT3, OR52P1, OR56A1, OR56A3, OR56A4,
OR56B1, OR8D4, P2RX3, PCDHAC1, PCDHAC2, PCDHGB4, PCP4L1, PDE6G, PFN4, PIGZ, PIK3C2B, PKP1, PLVAP, PNN, PNPO, PPP2R5C, PRDM16, PRSS21, PRSS41, PSCA, PSG8, PTP4A1, PXT1, RAD52, RAX,
RBP4, RHEX, RHOJ, ROBO1, ROBO4, RPSA, RRAS2, SBK3, SCNN1G, SELENOS, SERPINA12, SFTPA2, SH2D2A, SH2D6, SIM2, SLC22A2, SLC23A3, SLC25A42, SLC9A2, SNTN, SOSTDC1, SPMIP11, SPRR2G, SRSF2, STMND1,
STRA8, STX19, SYNE1, SYNE3, TAF1D, TAS2R13, TAS2R19, TBR1, TCF19, TCP11X2, TFF2, THG1L, TM4SF1, TMEM139, TMEM164, TMEM184A, TMEM215, TMPRSS11F, TMPRSS4, TNFRSF13B, TNIP3, TRIM33, TSLIG2, TTC22, TYMP,
UBE2Q2, UCP1, UPK2, UPK3BL2, UROC1, VMO1, VWA3B, WASF1, WDFY4, WFDC6, WNT3, WT1, XAF1, ZNF181, ZNF230, ZNF319, ZNF324B, ZNF366, ZNF723, ZNF853, ZNHIT6

Silenced gene: SERINC1
